Gene set: A549 AC480 1ΜM 24H
Species: Homo sapiens
Database: Enrichr library Sciplex Drug Perturbation Signatures 2025
Set type: genes differentially expressed after treatment with a drug or compound
Resource: https://jaspar.elixir.no/

Up-regulated or higher (500):
ABCC2, ABHD3, ABL2, ABTB3, ACLY, ADGRE5, ADPGK, AFF4, AFG2A, AFTPH, AGFG1, AGPAT3, AHCYL2, AKAP10, AKAP13, AKR1C2, ALCAM, ALDH1A1, ALDH3A2, ANP32A, ANXA11, ANXA4, ANXA8L1, AP1S3, AREG,
ARHGAP11B, ARHGEF3, ARID1A, ARID4A, ARL13B, ARMC8, ASAP1, ASXL1, ATAD2, ATF7IP2, ATG7, ATP8B1, ATXN7L1, B3GALNT2, BABAM2, BAZ2B, BBX, BCAS1, BCAS3, BICC1, BORCS5, BPTF, BRCA1, BRD10, BRIP1,
BRWD1, BUB1, C5, CA12, CACNB4, CAMK1D, CAMK2D, CARMIL1, CASD1, CASK, CASTOR2, CD99L2, CDHR3, CDK12, CDK5RAP2, CDK6, CDR2, CEMIP2, CENPF, CENPP, CEP128, CEP152, CFDP1, CHCHD3, CHD9,
CHKA, CHST11, CIAO1, CKAP5, CLASP1, CLIP1, CLMN, CLN6, CLOCK, CMIP, CNKSR3, CNTRL, COX7A2, COX8A, CPEB2, CPSF3, CREB1, CRK, CRLF3, CRTC3, CSE1L, CSTF3, CSTPP1, CUL3, CXXC1,
DAZAP2, DCLK2, DCP1A, DDB2, DENND4C, DGKH, DIAPH2, DIDO1, DIP2B, DLG1, DLGAP3, DMXL2, DNAJC6, DNM2, DOCK10, DPP8, DSTN, EFTUD2, EGLN1, EIF2AK2, EIF3A, EIF3H, EIF4G1, EIF5AL1, ELMOD3,
ELOVL5, ELP4, EMP2, EPRS1, EPS8, ERP44, EXOC4, EXOC6, EXOC7, EXT1, EYA4, EZR, FADS2, FAF1, FAM13A, FAM168A, FANCI, FARS2, FBXO17, FBXO46, FEM1B, FGD4, FGD6, FIGN, FLNB,
FNBP1, FNBP1L, FNBP4, FUBP1, FUT8, GAB2, GABRB3, GALK2, GALNT14, GAPDH, GCLM, GFOD2, GGA2, GJD3, GLIS3, GLRX3, GNAQ, GPC6, GPR39, GRB2, GRK5, GSTP1, GTF2F2, GTSE1, H3-3B,
HACD2, HACD3, HECTD1, HECTD4, HELZ, HERC4, HGD, HIVEP1, HMGA1, HNF1A, HNRNPD, HNRNPU, HP1BP3, HPRT1, HSPA12A, HUWE1, ICE2, ICMT, IFT81, IGF2BP3, IGSF1, IL18, INO80, IQCB1, ITPR1,
JAK1, KANK1, KANSL1, KANTR, KAT6A, KDM2A, KDM4C, KIAA0319, KIAA1958, KIF14, KIF18B, KIF4A, KMT2A, KRCC1, KRT18, KRT81, LARS2, LCMT1, LETMD1, LGALS12, LINS1, LRBA, LRIF1, LSM14A, M6PR,
MAD1L1, MAGI3, MAML3, MAP1B, MAP7, MAPKAPK2, MCM8, MCUB, MECR, MED13L, MEGF9, MEIS2, MGST1, MIER1, MIS18BP1, MKKS, MLEC, MLLT3, MMAB, MOB1B, MPG, MPZL1, MRPL1, MRPL3, MSI2,
MTREX, MTRFR, MTX2, MUSK, MYLK, MYO10, MYO1E, MYO5A, MYO5C, MYO9B, MYOF, NAMPT, NARS2, NBEA, NBEAL1, NCAPD2, NCAPG2, NCKAP1, NCOA3, NCOR1, NDUFS6, NEDD4L, NF1, NFIB, NHS,
NINL, NOL10, NOP58, NR5A2, NR6A1, NSMCE2, NT5C2, NTRK3, NUDT19, NUMA1, NUMB, NUP98, NUSAP1, NVL, OGFOD3, ORC5, OSBPL10, PAIP1, PALS2, PANK2, PARD3, PARD6B, PARN, PAWR, PBX3,
PCED1B, PCLAF, PDE10A, PDE4B, PDE4D, PDE8A, PDPK1, PDSS1, PDXK, PHF14, PHF20L1, PHGDH, PIAS1, PIBF1, PICALM, PIGN, PLD5, PLEKHA7, PLOD2, PNPLA7, POLA1, POLN, POLR2B, PPFIA1, PPP2R2C,
PRAG1, PRDX5, PROSER2, PRP4K, PRRC2C, PSD3, PSMA3, PSMA7, PSMC3, PSMD14, PTGES2, PTP4A1, PTPN14, PTPRJ, PTPRM, PUM2, QKI, RAB10, RABGAP1, RABGAP1L, RAPGEF2, RBL1, RBM15, RBM47, RC3H2,
RCAN2, RCOR1, RERE, RHBDD1, RILPL1, RNF38, RNFT2, ROCK2, RPL23A, RPL26, RPL38, RPLP0, RPS12, RPS7, RSBN1L, RSL24D1, RTN3, RTN4RL2, RUNX1, S100A10, S100A4, SAMD1, SAPCD2, SBF2, SCAF11,
SCARB1, SCD, SET, SFSWAP, SFT2D2, SFXN5, SH3RF2, SIK3, SKA2, SLC35F3, SLC39A11, SLC41A2, SLC44A1, SLC71A2, SLC7A5, SLK, SMAP1, SMARCE1, SMC4, SMC5, SMCHD1, SMG7, SMYD3, SMYD4, SNX9,
SPIDR, SPRED2, SRGAP2, SRPK1, SRRM1, SRSF7, STAG2, STARD9, STAT1, STAU2, STRBP, SUGP2, SUPT20H, SYNE2, SYT1, SYT17, TACC3, TAF2, TANGO6, TAPBP, TASOR2, TASP1, TBC1D15, TBC1D32, TBC1D5,
TBCD, TBX18, TCAIM, TCF12, TCP11L1, TFDP2, TFF1, TGFB2, TGFBR2, TGFBRAP1, THADA, THRAP3, TLN1, TMCC1, TMEM135, TMEM164, TMEM230, TMEM63A, TMOD3, TMPRSS4, TNRC6A, TOP6BL, TPR, TRAPPC12, TRAPPC9,
TRERF1, TRIO, TRIT1, TSC22D2, TSR1, TTC28, TUBA1C, TUBB4B, TVP23B, TXNDC9, TXNRD1, TYW1, U2SURP, UBE3A, UBN1, UBR4, UCHL5, UGGT2, USP25, USP3, USP47, USP48, USP7, UTY, VPS53,
VTA1, WAPL, WDHD1, WDR20, WDR44, WDR62, WEE1, XRCC5, YEATS2, YIPF4, YY1AP1, ZBTB20, ZBTB7A, ZC3HAV1, ZFAND3, ZNF124, ZNF292, ZNF318, ZNF367, ZNF592, ZNF618, ZNF7, ZNF782, ZRANB3, ZSWIM5

Down-regulated or lower (500):
SEMA3A, GPCPD1, SEMA3C, RPS11, PTEN, JUP, DHX34, SURF4, HSPA4, PPIB, VIM, CYB5B, CALR, SLC35B4, ESYT2, HIBADH, ATL2, SH3PXD2A, USP32, ZFP36L1, CYSTM1, SSH1, MIA2, NFAT5, UBE2D2,
RFX7, TMED10, AVEN, CACNA2D1, SEPTIN6, SAMD4A, HIP1, HNRNPM, ATP1B1, CSNK1A1, USP8, SH3D19, TMSB10, CACNA1D, UBL4A, RPL32, GDF15, USP36, FMNL2, DMXL1, UBA2, RBM39, WWOX, IARS1, SMG6,
RAPH1, CYP24A1, RPS17, MTCL1, PMS1, NRP1, BMPR1B, BIRC6, AKR1C3, MYO15B, BTN3A3, TBCA, AKAP12, GLG1, PM20D1, UNC13A, CTSL, MTHFD1L, THSD7A, CSGALNACT1, GOLM1, EYA3, WSB1, BAIAP2L1, ERRFI1,
THOC2, MUC5B, DNAJB6, RHPN2, CTBP2, HNRNPC, GON4L, LITAF, LDHA, HOMER2, TC2N, LRP6, SPTAN1, TAOK3, PCDHB16, POTEF, EFNA5, ITGAV, RRBP1, RPL9, RPS15, LHFPL2, GRAMD1A, TBC1D8, AFG3L2,
VAV3, USP34, SCAMP2, ESF1, MLPH, RPL18, AKIRIN1, PDK4, CLPTM1, ALS2, TFG, G3BP2, MAP3K14, CNTNAP3, CABIN1, LPP, DHX9, ZNF518A, TAOK1, RPL12, PTPN4, ANKIB1, GPX2, SHLD1, PUS7,
RPL8, GRB14, GPRC5A, INF2, SERINC3, MYDGF, CBX1, MBTD1, PAQR5, UBA1, TNFRSF10B, KDELR1, GALNT15, LRP10, PAPPA, SF3B1, HSP90B1, ARHGAP26, EIF4G3, WAC, PTGS2, MFF, COPA, PTBP3, TPM4,
STAT5B, BMPR2, PLD3, NPLOC4, ARIH1, CLIP2, DYNC1LI2, PTP4A2, RASAL2, DAG1, FBL, KIF13B, TBL1XR1, ASPM, MBNL1, PDE7B, SLC38A1, SETDB1, ITGA3, ARHGEF2, XRN2, TBL1X, WDR59, ALDH3A1, ASPH,
PAFAH1B2, KPNB1, CUX1, TM4SF1, RPL19, FBXL17, UGGT1, PATJ, SHANK2, MTUS1, ATXN2, ING5, TM4SF4, THSD4, TNRC18, RPS18, PROCR, SLC4A7, RAB1A, PPP4R3B, CEP95, MEIS3, RNF13, CLU, ANAPC5,
VPS35L, RPS2, MUC5AC, TMTC2, SP3, RALY, TRIM56, CNTNAP3B, FOSL1, USP22, LGR4, SRSF11, AUTS2, ANKRD17, EHBP1, HM13, PTGR1, CNTN1, SEPTIN9, SLC25A2, STIM1, EVA1C, PTK2, REPS1, TMEM245,
SCML2, SND1, ARL15, PRKCA, POM121, NBAS, QSER1, RPL11, AKR1B10, AP1G1, SRPK2, FLNA, UQCC1, GLYR1, SUPT5H, BCL9L, LIMCH1, APPL2, MYO1D, TUG1, VPS13C, ORAI2, RICTOR, TATDN1, ST6GAL2,
LANCL1, FNDC3B, EFHC1, LRRC41, PSMB3, SLC2A13, STRN3, NPM1, TCF7L2, SEC23A, YWHAZ, TAF3, SLC25A21, NIN, TMC5, ATRAID, PCYOX1, ENOSF1, ZSWIM7, SCFD1, NUFIP2, IRS2, FCGBP, PROC, AGR2,
NOSTRIN, CAPNS1, ARHGEF28, MYADM, IGBP1, HEATR5B, RPS13, KCNT2, AKR1B1, SPECC1, SCAMP1, MRPS27, PSMD1, GRID1, CEP170, NCOA7, BRD4, NFATC2IP, PPP1CA, ANKRD27, FBXL20, GULP1, ENAH, DCTN2, NTN4,
PIKFYVE, RANBP17, DHX32, IBTK, PRKDC, RPN1, ADAR, ADAM17, FTL, EIF2S1, ARHGAP5, MKNK2, ANKRD11, GGNBP2, VDAC2, TACC2, TRIM24, ERMP1, SYAP1, HDGF, IGFBP4, NGLY1, PLPP2, NPAS2, SLC7A11,
AP2B1, MDM2, P3H4, PPME1, AHCYL1, SPPL2A, PPP1R9A, NCEH1, WWTR1, TM9SF3, RPL23, PKM, SQSTM1, HSPD1, AKAP11, TNS4, TM9SF2, SCMH1, ZNF609, FKBP10, LPGAT1, TMEM156, NQO1, KYNU, NEBL,
RPS6, ERC2, WDR26, RBFOX3, VCAN, RPS24, KRT7, TMC7, TUBB, KIFC3, UBC, EIF4A1, MESD, VPS72, TACC1, UCHL1, ABCC1, AQR, CYP2S1, EMC10, CD81, ENO1, FAM107B, ZMYM2, SMOC1,
PLEC, LUC7L3, FGFR1, ANKS1A, ASTN2, PON2, ARHGDIA, GGA1, NSUN2, TCERG1, ATP6V1D, GOSR1, PKN2, AKT3, OPA3, CATSPERB, ZNF346, SCAI, MTCH2, RAP1GAP2, AMIGO2, TAGLN2, EML4, RPS5, FCHO2,
NOTCH3, DTNB, DNAJB14, TNFRSF1A, TPT1, NIBAN2, SNX13, TSG101, CAMSAP2, NUDCD3, SYNJ2, METTL16, NME1, NEO1, LRMDA, SEC61A1, ETNK1, SLC20A1, ZSWIM6, PLA2G4A, RPS27A, ABHD2, MRPS35, TFPI, NEDD4,
MRTFB, SLC38A2, RPL15, BAG1, MAP3K7, RPS19, LLGL2, KPNA6, OPHN1, ETV4, MACF1, ABCC3, RECQL, STRN, ACTG1, PDLIM5, UBE3C, SLC12A2, ARID4B, NR1D2, EPHX1, MISP, SLC25A16, GNB5, PSMD12,
RNF19A, MAP4K3, BASP1, XPNPEP3, KTN1, PIK3CB, NRG1, PFN1, RACK1, FAT1, PIK3C2A, ADD3, AAGAB, ATG9A, CST3, ITGB5, SPTBN1, CD44, ST7L, YY1, PMEPA1, INO80D, RPSA, HSPA8, PPP1R21,
SERPINA2, CRTAP, TNPO1, CNOT1, NCOA2, COL27A1, GCC2, LRPPRC, SLC9A8, AXL, SYNGR2, USO1, RREB1, PHACTR4, TAX1BP1, BCL3, CTCF, ITGB1, STK39, PEAK1, TRPM7, RBM23, CDKL5, TGOLN2, ATP2B1
